# CRCGN017_MCF10A.WT.HP_24H:F06

Organism: Homo sapiens
Source: Harmonizome dataset Carcinogenome Chemical Perturbation Carcinogenicity Signatures
Set type: small molecule perturbation
Association: gene-small molecule perturbation associations by differential expression of gene following small molecule perturbation
Measurement: gene expression by L1000 assay

c.i. acid red 114 11.27 um perturbation at 24 h in MCF10A.WT.HP (Carcinogenome)

Increased expression (12):
EAPP, KLHL21, TBX2, MAMLD1, SPAG4, MAN2B1, DYRK3, SRP54, ADGRE5, GNA15, OLFML2B, TRMT112

Decreased expression (18):
HACD3 TXNDC9 TES VDAC1 S100A8 LDHD TUBA4A HMG20B HS2ST1 RXYLT1 CCT5 COPS7A SGK1 TDP2 TMEM127 LAP3 DNTTIP2 HEATR1
